Liver RNA M15 Module (Midnightblue) PMID26900923
Homo sapiens, Enrichr library HDSigDB Human 2021

Study: PMID:26900923
Set type: gene signatures collected for Huntington's disease research
Resource: https://www.hdinhd.org/

Genes (230):
CHTOP, ABCG2, UBE2K, PLAA, KATNBL1, ARGLU1, MTERF3, NAP1L1, SLC22A10, FGFR1OP2, THOC7, SGPP1, CDC123, SRSF6, VMA12, CSRP2, DERL2, UGT2B10, KAT8, MRPL20, SARNP, CCNL2, UGT2B7, GC, SDHAF3,
ACER3, ARPC5L, RPP40, RNF217, TMED2, METAP2, YWHAZ, DCUN1D5, SEC11A, PSMD6, MRPS22, PSMD12, GSTP1, CISD2, YWHAB, UBE2A, RCHY1, ARPP19, CAAP1, CENPK, KCTD6, SERF1B, VAPA, MRTO4, EIF4A1,
STK38, API5, TMEM70, CFHR4, HAUS3, PSMD5, SLC22A9, UFD1, ELOC, UGT2B15, TAF13, PROCA1, PTGES3, RBX1, SNRPD3, UGT2B11, DHRS11, RSL1D1, EMC7, ACYP2, DPH3, B3GALNT2, PAIP2, EAPP, RHEB,
NAA15, SETD6, MACROD2, KRAS, SDF2, EIF2S2, UBB, ELAVL1, RAB18, BOD1L2, ZDHHC6, UGT2B17, CMPK1, UBE2D2, GEMIN6, ANAPC16, E2F5, PDHB, GTF3C6, TIMM8A, ACTR2, YWHAQ, RER1, TMED4, RANBP9,
MOB4, TAF10, ARFIP1, NDUFAB1, TM9SF2, DPH3P1, C1GALT1C1, TRAPPC3, RTN3, AASDHPPT, TXNDC12, CRP, TAF9, ARPC2, VMA22, UTP18, CFHR3, GON7, NPRL2, NOP10, UGT2B4, CCT8, MEMO1, ZRANB2, SPRYD7,
CDC45, UBE2W, MTMR7, GFER, ADSS2, HINT1, CUL2, RSL24D1, YARS2, CYP3A5, TTC1, UBA3, DPM1, UCHL5, CCDC47, RAB8A, HACD1, TCP1, GPS1, YBX1, MED21, MRPL39, EMC6, SH3BGRL, JTB,
SYNCRIP, CYP3A43, PA2G4, NDUFAF6, NIPSNAP3A, TIPRL, EIF5B, SLC35A1, HNRNPAB, LAMTOR3, POLR1D, UBC, UGT2B28, PRMT3, MED7, SMIM10L1, ZCRB1, BOD1, ACTL6A, MIX23, ORC4, MAPKAPK5, POLE4, NIPSNAP3B, HDAC2,
FAM162A, GIMAP7, LSM1, ZNRF1, SAR1B, TAF12, PEX13, POLE3, SET, ERP44, LSM12, TDRD3, YWHAE, RABIF, SRP9, GTF2B, SLC22A25, TIMMDC1, TSG101, GRTP1, UNC50, TMEM59, EEF1E1, CCT4, RPF1,
LRRFIP2, AKIRIN2, CDC50A, RDH10, SRSF10, IGSF5, ZC3H15, IER3IP1, SETSIP, SRSF2, SERF1A, RTRAF, SNRPA1, PIGF, CINP, AVEN, ARL8B, PCNP, TPST1, CLNS1A, ACP5, MRPL18, THOC2, HNRNPA2B1, SLC18A2,
DNAJC2, PAK1IP1, PPP2CA, CRELD1, DNAJC21
